Gene set: A549 MK-0752 100NM 24H
Species: Homo sapiens
Database: Enrichr library Sciplex Drug Perturbation Signatures 2025
Set type: genes differentially expressed after treatment with a drug or compound
Resource: https://jaspar.elixir.no/

Up-regulated or higher (500):
AAK1, ABCC1, ABCC10, ABHD2, ABTB2, ABTB3, ACO1, ACOD1, ACTN4, ACTR2, ADAR, ADGRL1, AGFG1, AKR1B10, AKR1C1, AKR1C2, ALDH1A1, ALDH3A1, ANKFY1, ANKMY2, ANKRD28, ANXA1, ANXA4, AP3B1, APRT,
ARHGAP11B, ARHGAP21, ARHGAP29, ARHGEF12, ARHGEF3, ARL13B, ARL16, ARL4C, ARL6IP1, ARMH3, ATF7IP, ATP1B1, ATP2B1, ATP7A, ATP8B1, ATRAID, AUP1, AURKA, B3GALNT2, BASP1, BAZ1A, BCAR3, BCL11B, BCL2L1, BCLAF1,
BFAR, BICC1, BICDL1, BOD1L1, BRD10, BTBD7, BTRC, BUD23, CA12, CADPS2, CALM1, CALM2, CAMK2G, CAMK2N1, CAMSAP2, CAVIN1, CBL, CD24, CD2AP, CD44, CDIN1, CELF1, CELSR1, CENPF, CEP112,
CEP128, CFDP1, CHCHD3, CHD3, CHORDC1, CKAP5, CLPX, CLSTN1, CNOT10, COIL, COMMD10, COPE, COX6B1, CPLX2, CPNE4, CRADD, CRIM1, CSNK1A1, CSNK1G3, CTBP2, CTNNA1, CUEDC1, CUX1, CXXC1, CYREN,
CYRIB, CYTH3, DBF4B, DCBLD2, DCLK2, DDI2, DDX50, DENND1A, DENND5B, DHX15, DIAPH1, DIAPH3, DIDO1, DIPK1A, DLG1, DNM1, DNMT1, DOCK3, DOCK7, DPP9, DROSHA, DSCAM, DYNC1H1, ECD, EGFR,
EIF3A, EIF3B, EIF4B, ELMO1, ELOVL1, ENOX2, EP400, EPB41L2, EPB41L4A, EPN1, ERGIC1, ERGIC3, ETS2, ETV6, EVA1C, EXOC4, EXOC6B, FADD, FAM117B, FAM120A, FAM168A, FAM168B, FANCA, FANCB, FANCC,
FANCD2, FARSB, FBXO17, FBXO21, FBXW7, FDFT1, FLNB, FMNL2, FTO, FXYD5, GALNT10, GAN, GAPDH, GARRE1, GCLM, GCNT2, GFOD2, GLI2, GNAS, GNPDA1, GPC1, GPHRA, GPS1, GPX2, GRB14,
GRIN2B, GSE1, GSR, GTF2H3, H2AC6, HARS1, HCFC1, HDAC8, HEATR1, HECTD1, HERC4, HNRNPAB, HNRNPLL, HOOK3, HSP90AA1, HSPH1, ICE2, IGF1R, IGF2BP1, IGFBP3, IMMP2L, INTS10, INTS7, IPO5, ITSN1,
KANSL1, KAT6A, KATNIP, KCMF1, KCTD1, KDM2A, KIF14, KIF18A, KIF3C, KIF4A, KLF7, KMT2C, KNOP1, KPNB1, KRT18, KRT7, KRT8, L2HGDH, LARGE1, LBR, LCLAT1, LDHA, LGALS3BP, LGR4, LIN52,
LONP2, LRBA, LRP8, LRRC8A, LRRFIP1, LRRK1, LSG1, MALT1, MAP2K5, MAP4, MAPKAP1, MAPRE2, MARK2, MARK3, MAVS, MBTD1, MEGF9, MFSD6, MGST1, MKI67, MMAB, MMS22L, MOK, MPDU1, MPG,
MRPS18B, MRTFA, MTCL1, MTHFD1L, MTPN, MUSK, MYCBP2, MYO19, MYO1E, MYO9B, MYRF, NAA50, NADSYN1, NAPEPLD, NARS1, NCKAP5, NCOA7, NDUFS6, NEBL, NECTIN2, NFE2L2, NHS, NHSL1, NIPA1, NIPBL,
NIPSNAP1, NLGN4Y, NME1, NOC2L, NOSTRIN, NOVA1, NQO1, NR2F2, NR6A1, NRCAM, NRDC, NRF1, NSD1, NSD2, NTRK3, NUCKS1, NUDT5, NUP153, NUP98, OLA1, ORC5, OSBPL3, PACS1, PALS2, PAPSS2,
PARD3, PARPBP, PCM1, PCSK5, PDE4B, PDE7B, PDE8A, PDGFD, PDS5B, PERP, PFKP, PGAP1, PHF14, PHF19, PHF20, PHGDH, PHPT1, PIEZO1, PIEZO2, PIF1, PIK3C2A, PIKFYVE, PIR, PKM, PKN1,
PLCE1, PLOD1, PLS1, POLA1, POLK, POLR2L, POLR3A, POTEF, PPARG, PPFIBP2, PPRC1, PRG2, PRICKLE2, PRKAA1, PRKCE, PRKCI, PRPSAP2, PRRC2C, PSD3, PSMD1, PSMD11, PSMD7, PSMF1, PTGES3, PTOV1,
PTP4A2, PTPRD, PYGB, R3HDM1, R3HDM2, RAB10, RAB7A, RABEP1, RABGAP1, RABL6, RAD51C, RAD51D, RANBP10, RASSF3, RBM10, RBM47, RBMX, RDX, RNF38, RNGTT, ROCK2, RPGRIP1L, RPH3AL, RPL13A, RPL19,
RPL35, RPL38, RPL39, RPL6, RPLP2, RPRD2, RPS2, RPS27A, RPS3, RSPO3, RUVBL1, S100A11, S100A4, S100A6, SAMD4B, SANBR, SCARA5, SCD, SCFD2, SEC61B, SEMA3C, SERGEF, SETD2, SETD5, SGCE,
SH3PXD2A, SHPRH, SIPA1L3, SKAP2, SLC25A3, SLC25A43, SLC30A9, SLC35B1, SLC35F3, SLC3A2, SLC6A6, SLC7A11, SLC7A5, SMAD6, SMC4, SMG1, SMIM44, SMURF1, SMYD3, SND1, SNRPB, SNRPD2, SNX25, SOCS6, SOS2,
SPIDR, SPOP, SPTLC2, SQLE, SRPK1, SRSF7, SSH2, ST3GAL2, STAT3, STAT6, STAU1, STK24, SYT1, TAF1D, TANGO6, TBC1D5, TBK1, TGFBR3, TGOLN2, TK1, TKT, TLK1, TLK2, TM4SF20, TMCC1,
TMEM41A, TNFRSF10A, TNFRSF1A, TNIK, TNS3, TOP6BL, TPI1, TPM2, TPX2, TRAK1, TRAM2, TRIM56, TTC27, TUBA1B, TUBA1C, TUBGCP5, TUFM, TXN2, UBAP1, UBE2J2, UBL4A, UBR3, UGDH, UIMC1, UQCRC1,
USP7, VPS13C, WDHD1, WDR20, WDR35, WDR43, WNK1, WNT7B, WWC1, YJU2B, YWHAB, ZCCHC10, ZCCHC2, ZDHHC20, ZDHHC5, ZFHX3, ZFP36L1, ZMAT4, ZNF236, ZNF425, ZNF618, ZNF680, ZNF721, ZSWIM6, ZZZ3

Down-regulated or lower (500):
MYLK, NUMBL, KIFC3, FAM107B, KHDC4, GRAMD1B, PRKD2, PNPT1, NUFIP2, MPRIP, PTPRK, PSMB3, IQGAP2, MED13L, CSGALNACT1, EXOC6, DIP2C, SEC16A, ANKRD11, CPLANE1, RNF115, ANK3, KANK1, RABEPK, DHDDS,
NCOR1, TUBGCP2, ZNF260, CDK19, LPCAT3, UBN2, MAST4, SCN8A, HSPG2, DNAAF9, ACTG1, USP53, MAP4K3, OGA, RHOF, MCU, NDUFS8, CD99L2, DPY19L3, PTBP3, SAP130, ANKRD30A, AKAP12, SPTBN1, HEATR5A,
SMG6, MUC5B, PPFIBP1, HELZ, HNRNPF, UACA, SLC20A1, NINL, CYP24A1, BCAS3, PSIP1, GCNT3, MAPK1IP1L, RPL11, CARMIL1, RPL15, EDARADD, XRCC5, RICTOR, RB1CC1, GATAD2A, TNRC18, NFAT5, ANAPC16, PLAUR,
ZNF33A, CACNA1D, RHOBTB1, PDLIM5, ITSN2, MAP3K20, MLPH, MYO10, WDR26, CRTAC1, LRRC28, ZFAND6, IST1, SEPTIN9, PER2, HIP1, SCARB1, SMAD2, GOLPH3, RPL23A, HDLBP, ROBO1, AZIN1, RPL29, MTUS1,
RBL2, USP36, RRAS2, SLC12A2, FLNA, INCENP, PDIA6, CPEB4, TRAP1, TRAM1, RASEF, DTD1, EIF4G2, WBP4, WAC, TRIO, CYP20A1, RARRES1, MSRA, BCAT2, SLTM, TFPI, SH3RF1, CACUL1, CPNE8,
MTMR10, RAB6A, FGB, SRGAP1, SLC36A4, YWHAQ, PRTG, ARID2, GALM, KYNU, RPL23, ARHGAP26, LSM14A, ATXN3, FOXJ3, PTGR1, NLK, AKT3, CERS6, DKK1, RNF213, THSD7A, SMIM14, TMTC2, RHPN2,
PM20D1, CP, ATP2C1, CNNM1, GFPT1, ABHD3, EPB41L1, PBX3, CALR, TPT1, NIPSNAP2, ITGA3, ERBB3, RRM1, HUWE1, DHX36, CYSTM1, ERBIN, UNK, AFF1, SLC35F5, PBX1, ITCH, PLEKHA5, MAP1B,
PRKCA, NDUFS1, ARFGEF1, NUMB, POLR1A, DNAJC1, RPL37, FBXL2, MAML3, ARID1A, BRIP1, ARHGAP12, LRMDA, SESN1, CTSD, MUC5AC, OSGIN2, FAF2, UBE2D2, ANKIB1, RANBP17, NSMCE2, SPPL2A, AK1, FILIP1,
CRTC3, DUSP16, ABCC4, MARCKS, HNRNPUL1, SPAG9, URI1, KYAT1, PTPRJ, RPS16, PDPR, AGR2, SQSTM1, LUZP1, STAU2, CLASP2, TENT2, CARNMT1, ANLN, ERRFI1, NOL10, NCOA2, RRP12, SF3B1, GLYR1,
ASPH, SLC9A2, IFT81, RBM33, SH3KBP1, PACSIN2, EML4, PLCB1, GLG1, TOGARAM1, EHBP1, KIF13A, CSTPP1, KMT5B, MRPS34, ARHGAP24, LLGL2, PLPP3, ATM, OPHN1, DCUN1D4, PAPPA, CPT1A, SLC25A5, PPP1R21,
TVP23B, VPS53, CAPNS1, TTC19, SMAD5, NFX1, FCGBP, LOC112694756, WWP1, ARID1B, HP1BP3, ZNF280D, TPD52, ETFA, PCYOX1, CDC42SE2, LOC102724023, TPM4, PRPF6, MAGI3, GPRIN3, ALCAM, C5, DCAF7, IGF2BP2,
PTPN12, TMTC3, CNOT6, FOXP1, FOCAD, LAMB1, SHLD2, CYB5B, TGFBI, FTL, TEAD1, HSPA9, BLVRB, VPS13D, SKP1, ABHD18, GIPC1, SAMD4A, ABL2, PTPRA, CD109, PCDH9, ARFGEF3, ARL15, AUTS2,
WDR59, CLIP1, YARS1, TMED10, RIOK3, CMTM8, RSL1D1, KLF5, NR1D2, PRKRIP1, PKP4, NRG1, ITGB5, THSD4, ST6GAL2, SARAF, SDCCAG8, IBTK, PPP6C, NDUFAF6, NAP1L1, PAPOLA, CKAP4, ESF1, RAP1GAP2,
CENPB, ARB2A, TAF15, FN1, RPL7L1, TGFBR2, MAP3K2, MEF2D, PDSS2, TP63, PARP4, SKIL, SHANK2, TRA2A, HERC1, RPS21, BAIAP2L1, ZSWIM7, ARHGEF28, HSPA8, BTG1, UNC13A, CD46, LUC7L3, RPL28,
P4HB, ARHGEF11, IGSF11, PRKCSH, ZFC3H1, PRNP, MYL6, CCT4, VCL, IER3, THOC2, COL4A3, FBXL20, UNC13B, ABCC3, BMPR1B, TPR, LPP, ERC2, ZC3HAV1, GPCPD1, TNFRSF21, NF1, SEPTIN7, H4C3,
FNDC3A, EFCAB14, GPRC5A, HSP90B1, CNKSR2, NIBAN2, DHTKD1, RIN2, RAP1B, PDE3A, IRS2, PDE4D, PPM1G, CNTNAP3B, CLU, CLNS1A, AP2A2, DCAF6, SRSF4, TOR1AIP1, UPF2, PON2, MYO1D, GLIS3, UBAP2,
GGNBP2, FHIT, GOLGA4, ADNP, RPLP1, AOPEP, SLC25A21, RPN2, ILKAP, PRPF3, EMC10, EIF4A1, TMPRSS4, ARFGEF2, STK38L, GCLC, RPL12, SSR1, FNDC3B, SLMAP, UBE3A, KRT81, AKAP9, RAB35, SREBF2,
ZFAND3, SLC35D2, SLC45A4, SLC22A23, ZBTB20, RBM3, ITGB1, HDGFL3, BIRC6, DSTN, SLC38A9, OGT, GALNT11, ZNF638, KDM6A, PDE10A, FGA, CNTN1, SERINC5, ABCA5, CDC42BPA, FUS, MYDGF, ANKRD27, WWP2,
OSBPL9, SAP30BP, APP, METTL16, CLTC, CALD1, CEACAM6, CAPN2, SLC38A1, MAML2, LGALS12, LPGAT1, TMC5, TADA2A, SHLD1, TNPO1, RTF2, ACIN1, CCT3, SLC25A13, MYO9A, CSDE1, SEC13, PLA2G4A, SEC11A,
LIPH, NR2C2, MAPK8, SLC23A1, CHKA, USP25, HMGCS1, NBEA, CBR4, SCAF11, ZNF609, SCFD1, ZHX2, LMAN1, SEC63, LRRFIP2, CCDC57, MFHAS1, FGG, USP34, KIF3B, PRRC2B, BRCA1, PIP5K1A, RRBP1
